Gene set: Albendazole-62 mg/kg in Corn Oil-Rat-Liver-3d
Species: Rattus norvegicus
Database: Enrichr library DrugMatrix
Set type: genes differentially expressed in rat or human cells and tissues after a compound
Resource: https://ntp.niehs.nih.gov/drugmatrix/

Up-regulated or higher (313):
Ahcy, Hmgb1, Acp2, Rnf139, Ephx1, Psme2, Psma1, Pxmp4, Pgcka1, Pgam1, Cyp2e1, Ppcs, Ugt2b15, Rps8, Hhex, Slc40a1, Ctla2a, Cebpa, Emc10, As3mt, Sod2, Ube2g2, Plbd2, Cyp1a1, Cdo1,
Mtarc2, Chdh, Lamp2, Cd63, Psmb4, Hadhb, Nop58, C3, Spp2, Jmjd1c, Ndufb7, Cd74, Esd, Klf9, Dpp4, C2, Retsat, Apoa1, Ap2m1, Lgals8, Tprg1l, Nipsnap3a, Papss2, C1s, Atf3,
Gls2, Yars1, Rpia, Cyp7a1, Dusp3, Clec4a3, Cdv3l1, LOC120102456, Pbld1, Slc38a2, Acaa2, Orm1, Rpl6, Pttg1ip, Cox5a, Glod5, Cept1, Slc3a2, Sdf4, Pold4, Enc1, Fgf9, Lipc, Tomm20, Gjb1,
Pxmp2, Acta2, Akr7a3, Ywhah, Lgals3, Tnfrsf12a, Nr1h3, Zfp638, Rpl29, Aadat, Pdlim1, Rdh16, Maob, Psmc4, Asgr2, Clta, RT1-DMb, Haao, Ugdh, Gpnmb, Ets2, Pon2, Zc3h15-ps3, Hspa8, Tpt1,
Tmed9, Smpdl3a, Mbl1, Atp5pb, Bag3, Pkdcc, Dync1i2, Ndfip1, Glul, Lcat, Dynll2, Churc1, Paics, Vdac3, Psme1, Psma5, Atp5mc2, Serpina3n, Gabarap, Ctsd, Creg1, Chka, Gamt, Use1, Bsg,
Rps7-ps20, Eif5, Cyb5a, Clu, Id2, Depp1, Ybx1, Cfi, Tyrobp, Sult1e1, Gck, Mfsd2a, Tacr1, Osbpl9, Gsta2, HSD3B, Etfb, Slc25a3, Cfl1, Uqcrc2, Rack1, RT1-Da, Decr1, Btg2, Cyp17a1,
Ankrd13c, C4bpb, Nqo1, Ndufs6, Atp1b1, Uba2, Retreg1, Lamtor2, C1qb, UGT1A6, Auh, Pcbp1, Cr1l, Mpst, C1qc, Cycs, RGD1564906, C1qbp, Os9, Ccl22, Prdx1, Serpina3m, Ddx21, Cd14, Dnajc3,
Sub1, Psmc2, Grn, Hnrnpa1, Havcr1, Hspa5, Sts, Hmox1, Rab5if, Gmfg, Cyp3a23-3a1, Lurap1l, Herpud1, Ndufs2, Klf6, Ifngr1, Usp14, Apoc1, Rapgef5, Gnmt, Ndel1, Nop53, Rps5, Hmga2, Popdc2,
Arl8b, Snw1, Ndufa10l1, Srxn1, Bckdhb, C1qa, Mif, Lcn2, Hnrnpk, Dstn, Ppp2ca, Mrpl43, Cldn3, Mtss1, Hmgcr, Ccl6, Ywhae, Tob2, Pgk1, Nifk, Etf1, Mat1a, Cdkn1a, Ppp4r3a, Akr1c14,
Rpl10, Zfp354a, Trak2, Stbd1, Nr1h4, Icam1, Sds, Fmo5, Adtrp, Cyp8b1, Vtn, Chpt1, Abhd2, Agt, Atp6v1f, Selenbp1, Nme2, Psmc1, Banf1, Cdh17, Slc38a4, Selenow, Apoa5, Acsl4, Wbp11,
P4hb, Cavin3, Sult1a1, Pnp, Tm4sf4, Asgr1, Glyatl2, Rpsa, Stard10, Cyp1a2, LOC302085, Ifrd1, Akap4, Ninj1, Rnaset2, Tsc22d3, Fah, F10, Fmo3, Rbbp7, Lamp1, Pck1, Acadvl, Fcgrt, Pawr,
Ppp2cb, Pnrc1, Ca5a, Slc22a18, Msmo1, Pnpla2, Acsm2, Gstm1, Gsta3, Gk, Nrbp2, Tat, Ces1c, Ctss, Reep6, Ubl3, Prelid1, Hprt1, Tfrc, Tagln2, Parp16, Tsku, Hp, Emc3, Aox1, Zfp189,
Hrg, Ace, Pacc1, Vmp1, Akr1a1, Rps3a, Gstt3, Ctsl, Atp5f1c, Hspb8, Il6r, Cxcl9

Down-regulated or lower (287):
Acaa1b Abcc2 Ndufb5 Tnfrsf9 Rps10 Gckr Rps11 RGD1565889 Slc38a3 Plaat3 Mrpl15 Aldh3a2 Faap24 Hsd17b2 Gbe1 Nedd4 Pah Upb1 Zfp36l1 Acy1 Copz1 Yipf1 Nfe2l2 Smim14 Lman1
Sod1 Sult2a1 Acsl1 Dgat2 Isca2 Mgat3 Psmb3 Hal Phb2 Grpel1 Tbca Spcs3 Pgap6 Abca8a Igfbp2 Babam2 Cul3 Erlin1 Lrp1 Apoa2 Slc37a4 Cxcl12 Ppa1 Selenof Acadm
Jade1 Adh1c Prlr Grhpr Hsd3b7 Msrb1 Fads1 Mrpl28 Tmem150a Sc5d Wbp2 Slc19a2 Pop5 Pdia3 Alas2 Pigr Plg Rida Gc Mpc1 G0s2 Fabp7 Scp2 Kank1 Cyp2f4
Alb Bri3 Enpep Sephs2 A2m Fmo1 Hao2 Mrpl16 Rnls Capn15 Samm50 Prdx4 Tram1 Dnajc15 Acat1 Slc25a30 Abhd14b Cyp2c6 Sparc Osgin1 Uqcc2 Sdf2l1 Jun Kat2b Selenop
Acox1 Pabir1 Txn1 Fasn Sec11a St3gal6 Lage3 Eef2 Rnase4 Vkorc1 RGD1565157 Vps29 Rps6 Dhtkd1 Cideb Mgst1 Fkbp11 Crot Apcs C18h18orf32 Ethe1 Cyp3a18 Arap1 Swi5 Slc22a7
Rps19 Sigmar1 Irf1 Coa5 Pklr Coq9 Rpl32 Rps20 Prkd3 Abcc6 Ndufb8 G6pc1 Stat2 Ciao2a Hacl1 Otc C9 Slco1a1 Cp Sdhb Copa Baat Atp5mc1 Atp5mc3 Tnfsf12
Dhrs3 Tmem176a Tmem256 Ndufb11 Rmnd5a Ccdc126 Anapc11 Tmpo Pet100 Hsd17b6 Uxt Nrep Cxxc5 Cyp51 Gne Ltbp4 Bkgd Slc25a25 Rpl23 Id3 Amacr Map2k5 Nsdhl Slc39a8 Psmg1
Cxcl1 Ibsp Fahd1 Fcna Me1 Cyp4f6 Tmcc2 Rps15 Ube2l6 Srsf5 Hspe1 Canx Hmgcs1 Dpys Slco2b1 Mrps5 Rps17 Avpr1a Reln Nme1 Rbp1 Serp1 Stac3 Cyp2c22 Jpt2
LOC100125365 Tsc22d1 Kdelr1 Rpl39 LOC120101643 Rarres2 Slc27a2 LOC366772 Dlc1 Fetub Shmt2 Fads2 Serf2 Comt Timm8a1 Pgrmc2 Pon1 Ugp2 Khk Znrf1 Carhsp1 Slc10a1 Serpind1 Klkb1 Eef1b2
Mtch2 Fbxo9 Atp5po Abcb11 Ephx2 Furin Mrpl41 Ang Bet1 Serpina10 Prph Timm10 Gucy1b2 Ehhadh Ran Ier2 Ctdsp1 Dab2ip Apoe Foxa2 Pdia4 RGD1561181 LOC685548 Prodh2 Nubp1
Alad Mrps23 Rcl1 Itih3 Uqcrh Ca3 Mgat4b Fabp1 Ndufv2 Ldha Clp1 Ctsc C4bpa Insig2 Sert1 Srd5a1 Cyp2c11 Mpdu1 Dio1 Cisd1 Urah Acly Psma4 Pfdn5 Slpi
Nedd8 Pfdn1 Cdc50a Cdh1 Xylb Adi1 Mvd Cox7b Gnpnat1 Gys2 Cpb2 Fth1
